Organism: Homo sapiens
Source: Enrichr library Gene Perturbations from GEO
Set type: genes differentially expressed after knockdown, knockout, mutation or overexpression of the named gene
Resource: http://www.ncbi.nlm.nih.gov/geo/

Up-regulated or higher (253):
1700019N19RIK, 1700026D08RIK, 1700031F05RIK, 4930474M22RIK, 5430419D17RIK, 8430408G22RIK, ABCA2, ABCB9, ADH1A, ADH7, ADHFE1, ADRA1B, AGT, AKAP12, AKR1B3, ALDH1A7, ALDH2, ALDH3A2, ANGPTL4, ANGPTL7, ANKRD1, APOF, ARHGDIG, ASB5, ASTN2,
ATF3, AU015836, B020031M17RIK, BC049762, BEX2, BIRC7, BLK, BPIFA5, BRMS1, BTG2, C1RB, C3, C730037M02RIK, CALCA, CAR7, CATSPERD, CAVIN2, CBR2, CCN1, CCNB3, CD300LF, CDO1, CEACAM1, CGREF1, CHRNB1,
CISH, CLDN1, COQ9, CPM, CREG1, CRIPTO, CRYGB, CTSLP3, CXCL17, CYP2B10, CYP2D10, CYP3A25, D130062J21RIK, DEFB108A, DEFB46, DIPK1B, DMPK, DRC7, DRD4, DUSP1, DUSP10, ENTPD6, EXOC3L1, F2RL1, FADS3,
FAM115E, FFAR4, FGFR2, FMO3, FOS, GAA, GBP6, GLRB, GM12888, GM2A, GM9513, GPA33, GPR75, GPRC5D, GSTM2, HAMP, HBA-A1, HDAC11, HSPA12A, HTRA1, I830012O16RIK, IDUA, IFIT3, IFNGR2, IGFBP5,
IGHM, IL6ST, ITM2C, ITPRIPL1, JUN, KANK4, KCNIP3, KCNU1, KCTD12B, KIF5C, KLF15, KLK1B24, KRT19, KRT7, KRT8, KRT80, LAMB2, LAMC3, LBP, LCE1C, LCN2, LDHD, LGI3, LGMN, LTBP4,
LXN, MACROH2A2, MAN2A2, MAP1LC3A, MAP3K14, MAPK11, MARCKS, MCAM, MEG8, MGA, MIR331, MIR380, MIR708, MME, MMP19, MSLN, NEDD9, NF2, NR4A1, NRBF2, NRSN1, NTSR1, OBP2A, ODAD4, OGN,
OLFM3, OLFR1095, OLFR1148, OLFR1276, OLFR1347, OLFR215, OLFR295, OLFR304, OLFR482, OLFR495, OLFR605, OLFR705, OLFR714, OLFR767, OLFR913, OLFR981, OLFR992, OPRD1, OTUD1, OXCT2A, P2RY2, P4HA2, PARM1, PCOLCE, PCX,
PCYOX1, PFKFB3, PITX1, PLAC8, PMP22, POLR2D, PORCN, PRRG4, PRSS23, PSMB8, PTGES, PTGS1, PWWP3B, RAB3IL1, RAB42, RAPGEFL1, RARRES1, RASSF4, REEP6, RETNLB, RETSAT, RGS2, RND3, RNU3A, S100A4,
S1PR1, S1PR2, SAT1, SBPL, SCARA5, SCARNA17, SCNN1A, SCNN1G, SELENON, SERPINA12, SERPINB9, SERPINB9B, SERPINF1, SH2D1B1, SLC14A1, SLC28A1, SLC2A5, SLC35E3, SLC41A2, SLC4A11, SLC9A8, SLCO1A5, SMPD1, SNHG11, SPON1,
ST3GAL5, STRA6, SULT1E1, SYT17, TAAR7D, TAGLN, TAPBP, TAS2R143, TCN2, TGM2, TGTP1, TICAM2, TIMP2, TMEM150A, TMEM176B, TMEM223, TMEM50B, TNFSF10, TNP1, TNXB, TPM2, TRP53INP2, TTYH2, VAT1, VTN,
WFDC12, ZCCHC24, ZNHIT6

Down-regulated or lower (347):
OLFR1049, EID3, CLEC4B1, MIR20A, MNDA, SNORD61, ZMYM5, PHLDB2, XAF1, 1700067P10RIK, MIR680-2, FOLH1, USP18, PHF11C, P4HA3, STING1, OLFR1221, BCAT1, LOC435333, CPS1, TRAV14-1, ACER3, FZD7, PRXL2A, NXPE4,
CASP6, BRF2, SENP7, SNORD68, D930016D06RIK, ZFP874B, OLFR869, MIRLET7A-2, CARS1, ZFP821, A530064D06RIK, H2AC4, KANSL1L, MSH2, SPP1, ART2B, FAM171B, POC1B, SNORD73B, MGAT4A, ZFP69, GM4951, 2610318N02RIK, OLFR346, AMMECR1,
OLFR1262, MYOCD, ZNF569, MIR491, TRIM30A, KLK1B8, ANPEP, H60B, PRL2C1, NUDT10, 5830428H23RIK, GM10551, D3ERTD751E, ENDOD1, HAVCR2, CHIC1, CCDC82, MIR181B-1, NRG3, OLFR559, 2410024N13RIK, EQTN, E330037G11RIK, PMP2, PPBP,
CRADD, RTP4, MIR18A, GLCCI1, OLFR1290, SOD3, KCNE3, MIR350, SH3YL1, DAB2, ELMOD1, ZBTB7A, 4930433I11RIK, SP100, H2-M1, H4C11, ZFP61, MIR128-1, AY036118, CAPRIN2, IFNA13, GM6614, CCDC88A, NSUN3, OTUB2,
NPY, CENPU, GM10210, TERF2IP, HIST1H2BP, PCK2, CXCL5, OLFR393, SNORD58B, OLFR725, DEPDC1, VMN1R87, MIR297B, AMOT, OLFR993, NLRP4E, GM4937, GM16039, LIPO1, OAS3, ITGB1BP1, ZFP949, ZFP799, MIRLET7D, GNPDA2,
OLFR1098, ITGB3BP, RTKN2, LRIG2, HOXC9, TSTD3P, CARD6, GM13103, RAD51B, ZFP35, SNORA16A, B130024G19RIK, OARD1, OLFR1079, CXCL15, SFXN4, AKR1C18, ZFP442, OAS2, HYLS1, LRRC8C, PHF11D, INHBA, SLC7A12, OLFR847,
MYOC, GZMD, MIR694, FADD, ZFP58, SCLT1, CD14, TMPRSS11E, IIGP1B, MIR568, RPP25L, 4931406H21RIK, LSM5, STEAP3, LCE1A2, APOL9B, HOXB13, ZFP934, GNB4, SNORD35A, MND1, VANGL2, RASSF6, LY96, KLRA20,
PHXR4, FAM110C, AKR1E1, ARHGAP6, GJA1, 2010012O05RIK, WARS2, TFPI, CROT, D230041D01RIK, ZFP867, ANXA9, 1700030F18RIK, CHEK2, SAMD9L, ZC3H13, MIR133A-1, PITPNC1, OASL2, GM10509, PGAP1, POLD4, 4930433N12RIK, CNOT8, GM5592,
DOCK8, NPNT, IFNA12, SNORA31, BRWD3, BMAL1, SNORA62, VMN2R79, SELL, OLFR1199, SLC7A11, MIR466, DNAJC13, CENPC, PHF11A, ACOT2, OLFR1076, GPR21, TNNT2, AA986860, ANP32-PS, KRTAP4-1, CFAP69, PCMTD1, TIGIT,
ITLNB, OLFR237-PS1, HPVC-PS, TMEM38B, DNM3OS, SHOX2, OLFR193, SNORD38A, CYP2C68, KIF24, MAPRE2, CCDC32, OLFR1494, OAS1A, VMN2R1, IGSF11, MEGF10, CCK, ZFP943, CAMKMT, CYP3A16, FMNL3, DNAAF6, BC061194, IFI44,
LRRC49, VMN2R14, ASB7, DAPP1, BBS12, HELB, ANGPTL2, GM5941, OLFR1124, IFITM3, MIR100, CDC14B, XLR, RHOX5, OLFR1471, RAB2B, IFI203, RSAD2, ZFP52, FABP4, ITGA5, PRKG2, ARHGAP18, ADGRF4, CXCL10,
LGR6, ZFY2, KLRA4, TUBA3B, MGP, TEX24, GHR, GLRX3, GM12238, RASA1, RBM4, LCORL, ZFP119A, BC030867, GM6927, SNORA2C, MIR32, GM15085, CYP4A12A, LRRCC1, ABCA1, OLFR1186, RPGR, OLFR1183, MIR15B,
SLC38A4, RBM12B2, GM6020, SLC68A1, RASSF8, OLFR1356, ADAM4, POF1B, CFTR, CCDC90B, 4931414P19RIK, 3830403N18RIK, HIST2H3C2, CWF19L2, RPGRIP1L, SNORD118, LRRC8D, MGST2, MUSTN1, MX2, POLR1HASP, MIR186, CEP70, KLHL24, SULF2,
E130311K13RIK, RNY1, LCE3A, KHDC1A, IL33, BC005561, SP140, KLF8, PPFIA1, ECHDC1, NAALADL2, ETS2, KRTAP31-2, MIR28A, WIPF2, SLC15A3, ZFP229, DNAL1, COL12A1, CCL5, KLK1B22, PLEK2

Gene list: BST2 OE human GSE50002 sample 1648
Study: GSE50002
